Organism: Homo sapiens
Source: CM4AI KOLF21J CRISPRi Gene Perturbation Atlas, Harmonizome

Up-regulated genes (222):
ABCA10, ABCA8, ABCC12, ACACB, ACCS, ACKR1, ADGRF4, ADGRV1, ADIG, ADTRP, AKR7L, ANGPT4, ANKRD55, ANO3, APOB, ARIH1, ATG10, ATOH7, ATRNL1, BABAM2, BAZ2B, BKGD, BOD1L2, BRINP2, BTN1A1,
C10orf67, C11orf87, C19orf73, C1orf141, C1RL, C4orf50, C6orf15, CABP4, CADM2, CALR, CAMK2B, CARF, CASTOR2, CD19, CD300A, CD48, CD69, CDK5R2, CES5A, CHRNA4, CLEC14A, CNKSR2, CNTFR, COL25A1, CORO6,
COXFA4L2, CPLANE2, CREG2, CRYGN, CTXN3, CXCR5, CYP2C8, DCAF8L2, DDR2, DDX4, DEFB131B, DLEC1, DNAJC28, DNER, DSG3, DUSP10, DYDC2, ECM1, EIF2S2, EIF5A2, EMCN, EXOC3L1, F11, FAM168B, FOXC2,
FSCN3, FSTL5, FUT3, FZD1, GABRB1, GABRR3, GALK2, GC, GHR, GNAT2, GNGT2, GPR15LG, GPRC6A, GRID1, GRM2, GRM6, HBB, HGD, HIVEP1, HLA-DOB, HRH4, HSD17B13, HSPA2, HTR3C, IFI35,
IL22RA1, IL40, IL9R, IQCN, ITGAL, IZUMO1, IZUMO3, JHY, KCNAB3, KLF2, KRT17, LAS1L, LGI1, LOC124904542, LRRD1, LY6G6C, MAB21L1, MAEL, MAFA, MAMDC4, MANSC1, MKRN3, MMP20, MPP3, MS4A12,
MS4A13, MT3, MTTP, MUC1, MYLK3, MYORG, NALCN, NIPAL1, NLRP1, NOL3, NTF4, NTNG2, NUTM1, NUTM2B, ODAPH, OLIG3, OR2H2, OR6B1, OSTN, P2RY2, PARP10, PCBP3, PCDH11X, PCDHA11, PCDHA5,
PCSK1, PLA2G4B, PLCD4, PLVAP, PLXNA1, PNMA8C, POU3F2, PPP1R14C, PROKR1, PRTN3, PSMC6, PTPRC, PXDC1, RAB41, RGS11, RLBP1, RNASE4, ROM1, ROPN1B, RSAD2, RSPH4A, SCNN1G, SERPINB8, SERPIND1, SH2D6,
SH2D7, SH3BGRL3, SLC16A10, SLC22A9, SLC25A34, SLC35D3, SLC39A10, SLC67A1, SLC6A12, SMIM36, SOX30, SPAG4, SPDYE11, STAG3, SUN3, SYT15, TAF9B, TBC1D10C, TBC1D20, TCF7L1, TERB1, TGM4, TIGAR, TLR8, TMC8,
TMEM178A, TMEM204, TP53INP2, TPSG1, TRPM8, TSPAN19, TTN, UBQLNL, UNC80, UPK3A, UTRN, WDR64, WDR93, WHR1, XCL1, ZC4H2, ZGLP1, ZMYND15, ZNF436, ZNF512, ZNF571, ZNF831

Silenced gene: ARMCX3
